Lesinurad
Homo sapiens, Enrichr library LINCS L1000 Chem Pert Consensus Sigs

Set type: genes differentially expressed after treatment with a drug or compound
Resource: https://maayanlab.cloud/sigcom-lincs/#/Download

Up-regulated or higher (245):
NBPF10, TOP2A, ASPM, NVL, CCL5, PIK3CD, PAEP, KCNN2, OGDH, CPM, TRIM14, AQP8, SRRM2, FXYD3, CD160, PARM1, GNG4, KLK2, TNS1, MAP7, RFC2, COG5, GUCY1A1, IGFBP5, CXCL13,
GULP1, DLGAP5, PDE9A, ARPP19, CCR2, HMMR, RNF167, UGP2, ADRB2, RNPEP, SLC39A6, SFRP1, G6PD, WT1, LPP, COL4A5, LPCAT1, PRC1, GPR171, POMZP3, COL4A6, MAOA, RET, ATP2B4, UBE2G2,
ANP32A, NYNRIN, ADAMTS1, ZKSCAN1, FIS1, PACSIN2, TSPAN4, DHTKD1, TM7SF2, SPARCL1, MXI1, DLD, KIF20A, APOBEC3B, IKZF1, GZMK, TARP, NFATC4, KYNU, OPTN, SLC6A8, HOXB13, ANKRD10, NCKAP1L, C1S,
IL2RB, AQP3, TRIB3, CCNB2, UPF2, C1R, PDIA3, CELSR2, LIMA1, E2F2, IL32, CNN1, DEAF1, MLXIP, KCNK3, KLRK1, AP2A2, PRKAR2B, CACNB2, KLK3, HOMER3, ADI1, ACSM3, DEGS1, CCL19,
KRT14, TTC39A, SNAP25, CTBP2, MCOLN1, PGGHG, PIP, NEFH, PDZK1IP1, A2M, TRIP6, IL18RAP, NUMA1, AMMECR1, PTGDR, PRUNE2, FOXM1, ADCY1, BSG, CXCL10, FZD5, LRRC19, COL15A1, CAV1, CDH1,
NPTX1, RAD23B, CEACAM6, SLC26A3, NPY, PDZK1, CREB1, IGF1, AIM2, SLC7A8, ZG16, SVIL, MYLK, BRD4, IL7R, JCHAIN, CD74, TGFBR3, TRAPPC3, ADGRE5, STC1, RACGAP1, CRYM, MICAL2, CXCL12,
GZMA, SLC26A2, CITED2, NKG7, UGT2A3, CD9, GRIA2, PIM1, ARRB2, NOVA1, IARS2, PIEZO1, CCDC47, ITGA8, PCSK1, FUS, LGALS2, NDC80, FOXA1, NPY1R, SDHA, CBX3, PCP4, SLC38A1, RBM38,
SLC27A2, ODC1, HLA-DRA, NDST1, CA11, IPO13, GPD1L, GCG, LSP1, RETREG1, GZMB, SNX10, SOD2, CHGB, HIRA, PRRG4, LRIG1, DNAJC12, GBP1, SCYL3, CXCL11, CENPF, NCAM1, CD177, ERBB3,
SERPINB2, IRF8, CEACAM7, CXCL6, NXPE4, CST7, INSM1, CPB1, MYBL1, ARHGEF9, SLC38A10, PSMB9, CKB, SLC7A5, GREB1, PDZRN3, ZBTB16, DHRS2, TFF1, PTGER4, NAV2, MS4A12, TMEM158, AZGP1, KANK2,
ACKR1, PPP3CB, XCL1, TFPI2, NUCKS1, PLVAP, PTGS2, IL10RA, SERPINI1, ESPL1, KIF14, DENND1A, KLRC3, PDAP1, GALNT14, GPR18, ITGA7, SEMA3C, CXCL9, GNAL

Down-regulated or lower (246):
CASP2, SDC2, PLIN2, ANXA2, ID1, TIMM9, TLR4, AQP9, BHLHE41, COL2A1, ZFHX4, GSTM3, APOC2, DOCK9, SCAND1, STX12, HOMER1, NPR3, CYP27A1, SSBP2, COL9A3, S100A10, DCN, OXTR, TSC22D3,
TM6SF1, ANXA5, PAPSS1, F2RL1, SERPINB5, CXCL2, TOB1, ROBO1, HEBP2, SNAI2, ADM, ITGA6, ACYP2, TM4SF4, RRAGD, TMEM204, IL1R1, LRP8, TSPYL5, MAP2K6, WASHC4, LZTFL1, MX2, SYNJ2, BAALC,
ITGBL1, REG1A, OPHN1, CHST15, MFAP3L, BGN, TGFBR2, ICAM2, HEY1, NUTF2, ARMCX3, ZNF593, CD55, PAQR3, PNKP, GPX7, FTSJ1, CD36, GATM, FZD6, CTSE, NPTX2, GSTO1, JAM3, DPH2,
TPPP3, COX6B1, PLSCR4, UXT, PFDN4, EZR, ORM1, FDX1, JADE3, CHRNA3, SELENOF, LOXL2, MAGEH1, DRAM1, RPL36, HBB, THBS2, DOK5, NDUFB11, ALDH1A1, FBXL12, FBXW7, GALNT6, ERVMER34-1, CLU,
FABP4, DMBT1, F3, RGS2, COL5A2, TNIK, SCGB1A1, TFRC, CSGALNACT2, POLR2I, SLC25A14, SORL1, AKR1B10, PELI1, BCAT1, DEFA5, RGS3, SPP1, LIMS1, CYTL1, CHI3L1, CEBPA, RBP1, HSPA1A, TCTN2,
SMYD2, CNIH1, SERPINH1, RPS25, CIAO3, WIF1, PRRG1, ARPC4, CDKN1A, CCN2, EEF1D, GHR, FXYD5, CXCL8, METRN, GPX2, DCBLD2, CTSH, GMFG, CEMIP, PDP1, AKR1C3, SMAD6, LSM5, SLC7A11,
PTX3, PMAIP1, NR2C1, PEX2, GJA1, TSPAN5, RPS27L, HSD11B1, CD1E, WIPI1, NFKBIE, PLAAT3, HSPA2, IRAK3, INHBB, ZMAT3, PRKCQ, SCD5, MYO1B, COX7A2, C5AR1, GOLT1B, KRT23, DKK4, HAL,
SERPINB9, DACT1, MOXD1, BMP4, TXN, ZNF423, PRPF4, RPA3, ADORA2B, POPDC3, ITGA4, IFI6, CARMIL1, NAPG, MYL12B, SCRG1, ITGB3, PPIF, DEPP1, UCHL1, LOX, GPR37, CPA3, CYP4B1, PAPSS2,
EIF3K, ACSL4, RSL24D1, SSR3, TRAPPC2L, AHCY, ADGRG2, STOM, SRC, ANXA1, SRPX2, APOC1, HSPA8, ZBTB18, FOXA2, RGCC, CD52, SOX9, ANOS1, IFI30, COL10A1, LMCD1, LAMP3, DLC1, ACTA2,
CNOT4, ENOPH1, LPL, LBP, NEDD9, C4BPA, TMEM47, COX7B, GRHPR, ANXA4, DKK1, ITGA10, ITPRID2, CXCL3, ALDH2, G0S2, FABP5, DMAC2L, CLCN4, SRGN, STT3A
